Silenced gene: ZNF283
Species: Homo sapiens
Database: CM4AI KOLF21J CRISPRi Gene Perturbation Atlas, Harmonizome

Up-regulated genes (279):
AANAT, ABCB5, ABCG4, ABCG5, ACBD5, ACSL1, ADAT3, AHSG, AKR7A3, ALG10B, ALG6, ALOX15B, ALX4, AMDHD1, AMER2, ANKMY2, APOB, APOBEC2, APOL6, ARHGEF9, ARK2C, ASB9, ATP1A4, AVPR1B, BCLAF1,
BEAN1, BMP4, BNC1, BPTF, BTLA, BTN3A2, C19orf67, C2CD4B, C2orf72, C3orf80, C6orf58, CACNA2D4, CALML6, CALY, CASP4, CATSPERZ, CCDC122, CCDC27, CCL27, CCM2L, CD160, CD226, CD53, CD8A, CDH9,
CDKN2C, CETP, CHSY1, CILP, CLDN16, CLIC4, CLPSL1, CMPK2, CNTFR, CNTNAP3B, COL1A2, CRYBB2, CRYGB, CSNK2B, CTSS, CXCL13, CXCR5, CYP27B1, DAND5, DDTL, DDX43, DEGS2, DHCR7, DLGAP1, DLK1,
DMRTA1, DNAJC4, DPRX, DRC5, DYDC1, EDN3, EIF2S3B, ENPP4, EPN1, ERFE, ERICH4, ERICH6B, ERMN, EVI2A, EVPL, EXOC1L, EXTL1, FADS6, FAM111B, FBXL22, FBXO39, FGF7, FNBP1L, FPR3, GAD1,
GAL3ST1, GBP4, GCKR, GFY, GNLY, GPHRA, GPR62, GPR68, GPR85, GSTT2, HJV, HLX, HPD, IDO2, IKBIP, IL17RC, IPMK, IRF3, IRF5, ISLR2, KCNE2, KCNH1, KCNRG, KIAA2012, KIF3A,
KLF1, KLHL10, KLRF1, LAMA1, LANCL3, LMOD2, LOC124901449, LOC124903233, LOC124903317, LRRC3C, LRRFIP2, LTB4R2, LVRN, LY6G5C, LYZL6, MAB21L1, MADCAM1, MCOLN3, MKX, MOGAT3, MORN5, MOS, MST1R, MTM1, MYCT1,
MYH7B, MYLK2, MYMK, NIPSNAP3B, NLGN1, NOD2, NOG, NOL7, NOX1, NPAP1, NPHP1, NPIPB8, NPR3, NR0B1, NR4A3, NRG4, NTN5, OLFML1, OLIG3, OR10G3, OR1C1, OR2T8, OR3A1, OR4D9, OR51B5,
OR56A3, OR5P3, OR8D4, PCDHB12, PCDHGC3, PDS5A, PHOSPHO2-KLHL23, PIK3R1, PKD2L1, PLCZ1, PLEK, PLEKHG7, PNCK, PNLDC1, POTEI, PRB3, PRDM16, PTGER1, PTGES, PTPRB, PTPRS, PXDC1, PXT1, PYCR1, RABGAP1,
RAET1E, RAMACL, RAVER2, RBM47, RBPJL, REN, RIN1, RIPOR3, RNF113B, RNF148, RSPO1, RTL9, RXFP1, SCNN1D, SERPINA11, SERTAD2, SHCBP1L, SLA, SLC12A9, SLC17A7, SLC22A24, SLC22A6, SLC2A9, SLC46A2, SLC52A1,
SLC9C2, SMIM17, SMLR1, SNTN, SORD, SOST, SOWAHA, SOWAHB, SRD5A2, STRC, STRN3, SYNGR4, TAS2R1, TBC1D10C, TBC1D3L, TBX20, TDO2, TDRD10, TDRD6, THEM5, TIGIT, TINCR, TLL1, TMC2, TMCO2,
TMEM165, TMEM88, TMPPE, TMPRSS15, TNPO3, TOMM20L, TP53INP2, TP63, TPPP2, TRABD, TROAP, TSEN2, TSHZ1, TSKU, TSPEAR, TSSK4, TUBA3D, UCP3, UGDH, USP50, WASF2, WDR27, WNT5B, ZACN, ZBTB32,
ZBTB49, ZMYND15, ZNF268, ZNF503
